Organism: Homo sapiens
Source: DSigDB
Evidence: expression signature from Connectivity Map microarrays

Down in HL60 cells (1):
- BRF2 (BRF2 general transcription factor IIIB subunit)

Down in MCF7 cells (12):
MED18, POLR2J2, GUSBP9, GNL3L, GUSBP3, ZNF652, POLR2J3, ATM, POLR2J4, GINS4, UPK3BL1, LOC100653061

Compound: Prestwick-864
